# BRD-K50140147_NVP-TAE684_MCF7_3_h_3.33_um

Organism: Homo sapiens
Source: Harmonizome dataset LINCS L1000 CMAP Signatures of Differentially Expressed Genes for Small Molecules
Set type: small molecule perturbation
Association: gene-small molecule associations by differential expression of gene following small molecule perturbation
Measurement: gene expression by L1000 assay

Increased expression (51):
MYL2, PDE10A, 1060P11.3, KCNJ15, COL4A5, ADD3, MT1X, RTN3, H1-10, CFLAR, TPM2, LEFTY2, IER3, MYBPC1, PDCD4, NQO1, TNNC1, ALDH1A1, COQ8A, CXCL5, ID1, IRS2, SAT1, RFX5, EIF5A,
PTPRM, DIAPH2, TXNIP, ACTA1, GALNT12, SLPI, CKM, IFITM1, SULT1A1, BIRC3, MMP7, VLDLR, CEMIP2, SFRP1, GSTP1, CXCL8, CD24, CXCR4, RGS2, FOS, MB, EHF, LGALS1, SLN, L1TD1,
PPP1R1A

Decreased expression (24):
- ALDOB (aldolase, fructose-bisphosphate B)
- CCNE2 (cyclin E2)
- CD36 (CD36 molecule (CD36 blood group))
- CDC42 (cell division cycle 42)
- CDKN2A (cyclin dependent kinase inhibitor 2A)
- CHL1 (cell adhesion molecule L1 like)
- DACH1 (dachshund family transcription factor 1)
- DPP4 (dipeptidyl peptidase 4)
- EGR1 (early growth response 1)
- EGR3 (early growth response 3)
- GATM (glycine amidinotransferase)
- ID2 (inhibitor of DNA binding 2)
- MAGEA12 (MAGE family member A12)
- MAGEA3 (MAGE family member A3)
- MAGEA6 (MAGE family member A6)
- MICALL1 (MICAL like 1)
- PBX3 (PBX homeobox 3)
- PPL (periplakin)
- PXDC1 (PX domain containing 1)
- SCGB2A2 (secretoglobin family 2A member 2)
- SPP1 (secreted phosphoprotein 1)
- TCF7L2 (transcription factor 7 like 2)
- TMEM176B (transmembrane protein 176B)
- WLS (Wnt ligand secretion mediator)
